Gene list: Isobutyl-Nitrite
Species: Homo sapiens
Database: Enrichr library LINCS L1000 Chem Pert Consensus Sigs
Set type: genes differentially expressed after treatment with a drug or compound
Resource: https://maayanlab.cloud/sigcom-lincs/#/Download

Up-regulated or higher (245):
BTG1, DNMT3A, B4GALT6, FGF13, POP5, TPX2, FXYD3, TMEM97, LMNB1, GPC4, DTX4, NOLC1, CDH11, TCF7L2, PLAT, IRAK3, LRIF1, DHFR, ASPA, STARD13, MYLIP, PXMP2, PKP2, RET, TOX3,
KHDRBS3, KCNJ15, TYRP1, CES3, SAP30, SMC1A, PIK3C2B, TPBG, UGT2B17, MAGEA6, SLC25A6, XAF1, SLC39A8, EAF2, CIAO3, EZR, KBTBD11, VLDLR, THY1, TKTL1, RSAD2, DNAJA3, LGR5, PLCB4, TNFSF10,
XPO7, SCGB1D2, ITGA4, SLC27A2, RFX5, S100A8, SOX11, HLA-DQA1, INSR, UGT2B28, HOXC6, PRR5L, TBXA2R, PRODH, NARS2, C4BPA, PLIN3, PRKCB, HOXB7, ERAP2, COG7, HAL, BMI1, IFIT1, RPS4Y1,
PLAC8, ZMAT3, LRP4, THAP11, SERPINE2, CYP26B1, KLF4, SSBP2, SLPI, IFIT3, JADE2, GBA3, UMOD, CDC42EP3, EIF2S3, RUNX3, CD200, TMEM131, EDNRB, TOR1A, MPO, NDNF, GATM, ARHGEF18, B4GAT1,
TRAF3IP2, PIK3R1, DAPK1, LYN, MLLT3, TSPAN4, FAR2, SORBS2, ANXA6, MIA, VDR, TIMM9, SPAG5, MZB1, CXCL12, IRF4, CLEC11A, IFIT2, MYCN, CRIP2, TNS3, RIPOR2, NR2F6, PRMT2, PCNA,
PDIA6, SPINK5, ENSA, VIM, MEF2C, FNDC3B, ROBO1, EMP2, GPI, PAK1, ABR, PRSS12, DPEP1, ACKR3, PBX3, CDC20, FMO4, FADS1, ASAP1, TCN1, MAGEA3, FLT3, POU4F1, TSLIG3A, CHSY1,
KDM3A, INA, STAR, MX2, FABP1, KIF23, ATP10A, AUTS2, FCHSD2, NPR3, LMO2, FGB, CCNB1, PTBP2, CEACAM6, PTEN, PELI2, MX1, PLEKHA5, PDZK1IP1, KIF20A, LAPTM4B, REEP1, PBX1, GREM1,
SCGB2A2, ACTN4, ABHD17B, SATB2, MAP4K4, ELANE, ALDH7A1, MMP12, SLC26A2, RPS6KA5, THBS1, BCL11A, NFYC, MAGEA12, POU2AF1, EYA2, LPCAT1, TYMS, PEBP1, ATP1A1, PAQR4, ZNF586, MAP2K6, TMEM45A, CHEK1,
NPY1R, ADGRG2, PARM1, SLC5A6, FGG, DCT, ENPP2, IFI44L, ANKRD28, ADCY9, CDCA4, ADRB2, ALPL, MARCKS, ANKRD10, FCGR3B, SKP2, APEX1, GLDC, L1TD1, USP11, SLC12A2, PGAM1, MKNK2, NR2F2,
TAF7, MCOLN1, TLR2, ARHGAP32, CRK, DEPTOR, TASOR2, S100A9, MAB21L2, CXADR, ITM2C, S100A7, EDN3, MAGEA1, CRIP1, SERPINA1, ZEB2, TNC, CEACAM5, PLK1

Down-regulated or lower (247):
ABAT ABCC3 ABCC5 ABHD11 ABHD3 ACKR1 ACSL1 ADAM9 ADIPOQ AK1 AKR1B10 AKR1C1 AKR1C2 ALDH1A1 ALDH2 ALOX15B ALOX5 ALOX5AP ANXA11 AREG ARG2 ARHGAP29 ARHGAP6 ASNS ATF3
ATP2A1 ATP6V1D AZGP1 BLVRB BTG2 CALM3 CAMK1 CAMK2N1 CAPG CAPZA2 CBS CD36 CD52 CD55 CD9 CDH1 CHI3L1 CHI3L2 CKB CKM CKMT2 CLDN4 CLEC2B CLU CMTM6
COL6A3 CPE CPM CSGALNACT1 CSRP3 CTH CTNND1 CTSZ CYBA CYP1B1 DHDDS DHRS2 DHRS7 DLD DUOX2 DUS4L EEF1A2 EMP1 ENO3 EREG F2RL1 F3 FABP4 FILIP1L FOXO1
FTH1 FUT1 G0S2 GABARAPL1 GABRP GATA3 GCLC GFAP GJA1 GNG10 GPR183 GPRC5B GPX1 GPX3 GSTT1 GUK1 HBB HBEGF HOPX HSDL2 IARS2 ICAM2 ID1 IFRD1 IFRD2
IFT57 IGF2BP3 IGFBP1 IKZF1 IL10RA JUNB KDELR3 KIAA0232 KLHDC10 KLHL21 KLHL41 KLK11 KLK5 KRT19 LCK LCN2 LGALS1 LGALS3 LIMS1 LPL LRRC17 LTF LYZ MAOA MAOB
MDK ME1 MECOM MEOX2 MET MICAL2 MLF1 MOAP1 MOSPD1 MSMB MT1E MT1M MT3 MYBPC1 MYH2 MYL2 MYO6 MYOF NAA50 NAMPT NAPA NAV2 NBL1 NID2 NIPSNAP2
NMT2 NMU NRP1 NTRK2 NUP85 NUPR1 ODC1 PALMD PCP4 PDGFRL PEG10 PEG3 PGC PHYH PIEZO1 PLA2G2A PLAUR PLTP PPARG PPP2R3C PRDX2 PVALB QPCT RAB25 RBM3
RBM47 RBP1 RBX1 RDH11 RGCC RNASE1 RPS6KA2 RTN1 S100A11 S100A6 SC5D SCG5 SELENOW SERPINA3 SERPINB2 SERPINE1 SFRP4 SIK1 SIRT3 SLC16A6 SLC3A2 SLC7A11 SLC7A8 SLN SMARCA1
SNAP25 SOD2 SPARCL1 SPOCK2 SPON2 SPRY1 SRPX SRPX2 SST STC2 STK39 SUCLG2 SULT1C2 TACSTD2 TAL1 TALDO1 TBC1D9 TCEAL9 TCIM TCIRG1 TENM1 TESC TFPI2 TFR2 TGFB1
THBS4 TIMP4 TM4SF1 TM9SF3 TMBIM1 TMEM14B TNNC1 TNNC2 TNNI2 TNNT1 TRPS1 TSPO TTC39A TTN UCP2 VNN1 VSIG4 VWF WFDC2 ZEB1 ZFPM2 ZSCAN31
